# LJP006 HS578T 3H-linifanib-10

Organism: Homo sapiens
Source: Enrichr library LINCS L1000 Chem Pert
Set type: genes differentially expressed after treatment with a drug or compound
Resource: https://clue.io/

Up-regulated or higher (72):
- CFB (complement factor B)
- OLFM1 (olfactomedin 1)
- RGS2 (regulator of G protein signaling 2)
- PRG2 (proteoglycan 2, pro eosinophil major basic protein)
- AOC3 (amine oxidase copper containing 3)
- MUC1 (mucin 1, cell surface associated)
- CALM1 (calmodulin 1)
- SCNN1A (sodium channel epithelial 1 subunit alpha)
- SOX4 (SRY-box transcription factor 4)
- TNFSF10 (TNF superfamily member 10)
- PON2 (paraoxonase 2)
- TSPAN13 (tetraspanin 13)
- PDLIM1 (PDZ and LIM domain 1)
- CES1 (carboxylesterase 1)
- SLPI (secretory leukocyte peptidase inhibitor)
- CHRDL1 (chordin like 1)
- EIF5A (eukaryotic translation initiation factor 5A)
- ANXA3 (annexin A3)
- AKR1C1 (aldo-keto reductase family 1 member C1)
- LCN2 (lipocalin 2)
- LPL (lipoprotein lipase)
- CILP (cartilage intermediate layer protein)
- MPO (myeloperoxidase)
- COL3A1 (collagen type III alpha 1 chain)
- EMP2 (epithelial membrane protein 2)
- TSC22D1 (TSC22 domain family member 1)
- GYG2 (glycogenin 2)
- RAB11FIP1 (RAB11 family interacting protein 1)
- COCH (cochlin)
- CLC (Charcot-Leyden crystal galectin)
- NEFH (neurofilament heavy chain)
- SH3BGRL (SH3 domain binding glutamate rich protein like)
- TPSB2 (tryptase beta 2)
- LEPR (leptin receptor)
- TPSAB1 (tryptase alpha/beta 1)
- NPR3 (natriuretic peptide receptor 3)
- MAP2K5 (mitogen-activated protein kinase kinase 5)
- C7 (complement C7)
- SFN (stratifin)
- MSMB (microseminoprotein beta)
- IGLL1 (immunoglobulin lambda like polypeptide 1)
- GADD45B (growth arrest and DNA damage inducible beta)
- AKR1C2 (aldo-keto reductase family 1 member C2)
- IFITM1 (interferon induced transmembrane protein 1)
- IFITM2 (interferon induced transmembrane protein 2)
- ACP3 (acid phosphatase 3)
- ARPP19 (cAMP regulated phosphoprotein 19)
- PRKAR2B (protein kinase cAMP-dependent type II regulatory subunit beta)
- ITM2A (integral membrane protein 2A)
- TM4SF1 (transmembrane 4 L six family member 1)
- PRSS21 (serine protease 21)
- MAGED2 (MAGE family member D2)
- DEFA4 (defensin alpha 4)
- PRKCB (protein kinase C beta)
- FBXO11 (F-box protein 11)
- NFIL3 (nuclear factor, interleukin 3 regulated)
- RARRES2 (retinoic acid receptor responder 2)
- RGS1 (regulator of G protein signaling 1)
- OLFM4 (olfactomedin 4)
- HSD17B11 (hydroxysteroid 17-beta dehydrogenase 11)
- CLDN5 (claudin 5)
- C6orf62 (chromosome 6 open reading frame 62)
- PENK (proenkephalin)
- GJA1 (gap junction protein alpha 1)
- MN1 (MN1 proto-oncogene, transcriptional regulator)
- TUSC3 (tumor suppressor candidate 3)
- MAGED1 (MAGE family member D1)
- FOXO4 (forkhead box O4)
- GNAI1 (G protein subunit alpha i1)
- S100A8 (S100 calcium binding protein A8)
- TACSTD2 (tumor associated calcium signal transducer 2)
- TARP (TCR gamma alternate reading frame protein)

Down-regulated or lower (98):
- ABCC5 (ATP binding cassette subfamily C member 5)
- ABL1 (ABL proto-oncogene 1, non-receptor tyrosine kinase)
- ADAMTS5 (ADAM metallopeptidase with thrombospondin type 1 motif 5)
- ADM (adrenomedullin)
- ALDH1A2 (aldehyde dehydrogenase 1 family member A2)
- ARID5B (AT-rich interaction domain 5B)
- AVL9 (AVL9 cell migration associated)
- BAZ1A (bromodomain adjacent to zinc finger domain 1A)
- BCL10 (BCL10 immune signaling adaptor)
- BIRC2 (baculoviral IAP repeat containing 2)
- CBLB (Cbl proto-oncogene B)
- CCN1 (cellular communication network factor 1)
- CCNE2 (cyclin E2)
- CD200 (CD200 molecule)
- CD55 (CD55 molecule (Cromer blood group))
- CDC25A (cell division cycle 25A)
- CEMIP (cell migration inducing hyaluronidase 1)
- CEMIP2 (cell migration inducing hyaluronidase 2)
- CHIC2 (cysteine rich hydrophobic domain 2)
- COL15A1 (collagen type XV alpha 1 chain)
- DAB2 (DAB adaptor protein 2)
- DKK1 (dickkopf Wnt signaling pathway inhibitor 1)
- DNAJB9 (DnaJ heat shock protein family (Hsp40) member B9)
- DSP (desmoplakin)
- EPHA2 (EPH receptor A2)
- FABP7 (fatty acid binding protein 7)
- FBXL12 (F-box and leucine rich repeat protein 12)
- FBXO28 (F-box protein 28)
- FOSL1 (FOS like 1, AP-1 transcription factor subunit)
- GEM (GTP binding protein overexpressed in skeletal muscle)
- GPNMB (glycoprotein nmb)
- GREM1 (gremlin 1, DAN family BMP antagonist)
- GRWD1 (glutamate rich WD repeat containing 1)
- HBEGF (heparin binding EGF like growth factor)
- HERPUD1 (homocysteine inducible ER protein with ubiquitin like domain 1)
- HMOX1 (heme oxygenase 1)
- IGFBP5 (insulin like growth factor binding protein 5)
- INSIG1 (insulin induced gene 1)
- JMJD6 (jumonji domain containing 6, arginine demethylase and lysine hydroxylase)
- KCTD12 (potassium channel tetramerization domain containing 12)
- KDM5D (lysine demethylase 5D)
- KMT5B (lysine methyltransferase 5B)
- LARP4 (La ribonucleoprotein 4)
- LDLR (low density lipoprotein receptor)
- LOC100505650
- MAFB (MAF bZIP transcription factor B)
- MAFF (MAF bZIP transcription factor F)
- MAP3K4 (mitogen-activated protein kinase kinase kinase 4)
- MED13 (mediator complex subunit 13)
- MMP3 (matrix metallopeptidase 3)
- MPHOSPH8 (M-phase phosphoprotein 8)
- MTCL1 (microtubule crosslinking factor 1)
- MTERF3 (mitochondrial transcription termination factor 3)
- NOC3L (NOC3 like DNA replication regulator)
- NUP62 (nucleoporin 62)
- PANK3 (pantothenate kinase 3)
- PER2 (period circadian regulator 2)
- PHLDA1 (pleckstrin homology like domain family A member 1)
- PLEC (plectin)
- PPFIBP2 (PPFIB scaffold protein 2)
- RBPJ (recombination signal binding protein for immunoglobulin kappa J region)
- RGCC (regulator of cell cycle)
- RNMT (RNA guanine-7 methyltransferase)
- RREB1 (ras responsive element binding protein 1)
- RYBP (RING1 and YY1 binding protein)
- SAV1 (salvador family WW domain containing protein 1)
- SDC2 (syndecan 2)
- SERPINB2 (serpin family B member 2)
- SLC5A3 (solute carrier family 5 member 3)
- SLC7A11 (solute carrier family 7 member 11)
- SNAI2 (snail family transcriptional repressor 2)
- SOX9 (SRY-box transcription factor 9)
- SPEN (spen family transcriptional repressor)
- SPP1 (secreted phosphoprotein 1)
- STC1 (stanniocalcin 1)
- STK17A (serine/threonine kinase 17a)
- STX3 (syntaxin 3)
- SYNJ2 (synaptojanin 2)
- TBC1D1 (TBC1 domain family member 1)
- TBC1D31 (TBC1 domain family member 31)
- TBX3 (T-box transcription factor 3)
- TFAP2C (transcription factor AP-2 gamma)
- TFF1 (trefoil factor 1)
- TIMM9 (translocase of inner mitochondrial membrane 9)
- TIPARP (TCDD inducible poly(ADP-ribose) polymerase)
- TLR4 (toll like receptor 4)
- TNC (tenascin C)
- TRPS1 (transcriptional repressor GATA binding 1)
- TSC22D2 (TSC22 domain family member 2)
- TSPAN5 (tetraspanin 5)
- UPP1 (uridine phosphorylase 1)
- VEGFA (vascular endothelial growth factor A)
- WEE1 (WEE1 G2 checkpoint kinase)
- ZNF107 (zinc finger protein 107)
- ZNF232 (zinc finger protein 232)
- ZNF266 (zinc finger protein 266)
- ZNF430 (zinc finger protein 430)
- ZNF451 (zinc finger protein 451)
